# CPD003 PC3 6H-fosfosal-10.0

Organism: Homo sapiens
Source: Enrichr library LINCS L1000 Chem Pert
Set type: genes differentially expressed after treatment with a drug or compound
Resource: https://clue.io/

Up-regulated or higher (42):
CIB2, DHRS12, DDX19A, GET1, EIF1AX, KCND3, DRD1, NISCH, ABHD2, CAV2, SLC25A16, RPAP1, ATXN7L1, H4C4, DCP1A, EPHB2, CLCA2, CEP135, GP2, CD28, ERLIN1, CDHR1, NOC2L, HEMK1, METTL4,
CPOX, CCL5, WDR26, CCDC33, AKR1C1, PAK4, AMZ2, C6orf62, COL19A1, CENPS, CDC14B, STUB1, PIN1, RRP12, CAV1, CREB3L1, ABCA6

Down-regulated or lower (48):
- ABCD3 (ATP binding cassette subfamily D member 3)
- ATP2B1 (ATPase plasma membrane Ca2+ transporting 1)
- BAD (BCL2 associated agonist of cell death)
- BAZ2A (bromodomain adjacent to zinc finger domain 2A)
- CHRNA5 (cholinergic receptor nicotinic alpha 5 subunit)
- CLEC7A (C-type lectin domain containing 7A)
- CTNNA1 (catenin alpha 1)
- DKFZP434A062 (uncharacterized LOC26102)
- DUSP6 (dual specificity phosphatase 6)
- EIF5A (eukaryotic translation initiation factor 5A)
- ETHE1 (ETHE1 persulfide dioxygenase)
- FERMT2 (FERM domain containing kindlin 2)
- FOXM1 (forkhead box M1)
- GGA2 (golgi associated, gamma adaptin ear containing, ARF binding protein 2)
- GGCX (gamma-glutamyl carboxylase)
- HMOX1 (heme oxygenase 1)
- HUNK (hormonally up-regulated Neu-associated kinase)
- HUS1 (HUS1 checkpoint clamp component)
- ID3 (inhibitor of DNA binding 3)
- ID4 (inhibitor of DNA binding 4)
- IFNA14 (interferon alpha 14)
- IL22RA1 (interleukin 22 receptor subunit alpha 1)
- KIF18B (kinesin family member 18B)
- LSM14A (LSM14A mRNA processing body assembly factor)
- MAP2K2 (mitogen-activated protein kinase kinase 2)
- MARS1 (methionyl-tRNA synthetase 1)
- MEIS3P1 (Meis homeobox 3 pseudogene 1)
- MOCS2 (molybdenum cofactor synthesis 2)
- MT1G (metallothionein 1G)
- MTMR7 (myotubularin related protein 7)
- MVB12B (multivesicular body subunit 12B)
- NBR1 (NBR1 autophagy cargo receptor)
- NCR3 (natural cytotoxicity triggering receptor 3)
- NPHS1 (NPHS1 adhesion molecule, nephrin)
- NPM1 (nucleophosmin 1)
- NPM3 (nucleophosmin/nucleoplasmin 3)
- NPRL3 (NPR3 like, GATOR1 complex subunit)
- NPTN (neuroplastin)
- NRG1 (neuregulin 1)
- PARD3 (par-3 family cell polarity regulator)
- PIGF (phosphatidylinositol glycan anchor biosynthesis class F)
- PRKCI (protein kinase C iota)
- PTGES (prostaglandin E synthase)
- SOS2 (SOS Ras/Rho guanine nucleotide exchange factor 2)
- TCF20 (transcription factor 20)
- TFAP2A (transcription factor AP-2 alpha)
- UTP14A (UTP14A small subunit processome component)
- ZCCHC24 (zinc finger CCHC-type containing 24)
